Gene list: Clofarabine_NCI-H2030
Species: Homo sapiens
Database: Harmonizome dataset Tahoe Therapeutics Tahoe 100M Perturbation Atlas
Description: Clofarabine perturbation in NCI-H2030 cell line (Tahoe Therapeutics)
Set type: drug perturbation
Association: gene-drug perturbation associations by differential expression of gene following drug perturbation
Measurement: gene expression by RNA-seq

Increased expression (100):
AKAP12, PPP3CA, HSP90AB1, NPM1, PTMA, HNRNPA2B1, TPM3, HSPA8, RPS3, TXNRD1, RPS2, SLC2A3, SPTBN1, HSP90B1, DYNC1H1, ERRFI1, RPS6, RPL4, HSP90AA1, NAMPT, TOP2A, DGKD, WDR43, CANX, AP2B1,
PDIA6, HSPA5, MKI67, CCT5, ITGB1, TFPI2, HNRNPU, HSPD1, SYNCRIP, KIF5B, EEF1G, MYL6, YWHAE, DNAJC5, SFTPA2, YBX1, MYH9, SCD, CHN1, CAVIN1, CXCL8, YBX3, WBP11, TPD52, CALM2,
HDGF, PNN, SET, ANXA1, BHLHE40, BCLAF1, RTN4, PPP1R15A, KLF6, YME1L1, HADHA, ANLN, CENPF, EIF3A, EEF1A1, BZW1, PPP2R2A, SRGN, HNRNPA1, RPL26, TMA7, BNIP3L, CSDE1, RAD21, RPS12,
RPL14, TMSB4X, GOLT1B, PAWR, KTN1, DLGAP5, BRIX1, IWS1, ZNF292, RBM8A, ASPH, ETS1, CASC3, USP3, AGFG1, ARL6IP1, JAK1, KDM3A, RPS7, HNRNPA3, FGB, PRKDC, ARPP19, TCEA1, TMED9

Decreased expression (100):
- MT2A (metallothionein 2A)
- ROBO2 (roundabout guidance receptor 2)
- GAPDH (glyceraldehyde-3-phosphate dehydrogenase)
- PDE4D (phosphodiesterase 4D)
- THSD4 (thrombospondin type 1 domain containing 4)
- FTL (ferritin light chain)
- PITPNC1 (phosphatidylinositol transfer protein cytoplasmic 1)
- TMSB10 (thymosin beta 10)
- PARD3 (par-3 family cell polarity regulator)
- DOCK4 (dedicator of cytokinesis 4)
- IGF2 (insulin like growth factor 2)
- CMIP (c-Maf inducing protein)
- NFAT5 (nuclear factor of activated T cells 5)
- USP34 (ubiquitin specific peptidase 34)
- SAMD4A (sterile alpha motif domain containing 4A)
- SMOC1 (SPARC related modular calcium binding 1)
- VIM (vimentin)
- FNDC3B (fibronectin type III domain containing 3B)
- ARIH1 (ariadne RBR E3 ubiquitin protein ligase 1)
- ARHGAP26 (Rho GTPase activating protein 26)
- SIPA1L1 (signal induced proliferation associated 1 like 1)
- GBE1 (1,4-alpha-glucan branching enzyme 1)
- SVIL (supervillin)
- IGFBP3 (insulin like growth factor binding protein 3)
- ZSWIM6 (zinc finger SWIM-type containing 6)
- EGFR (epidermal growth factor receptor)
- VPS13B (vacuolar protein sorting 13 homolog B)
- RPLP1 (ribosomal protein lateral stalk subunit P1)
- IMMP2L (inner mitochondrial membrane peptidase subunit 2)
- GRAMD1B (GRAM domain containing 1B)
- ZFAND3 (zinc finger AN1-type containing 3)
- MAML3 (mastermind like transcriptional coactivator 3)
- SHANK2 (SH3 and multiple ankyrin repeat domains 2)
- NEGR1 (neuronal growth regulator 1)
- KYNU (kynureninase)
- HERC4 (HECT and RLD domain containing E3 ubiquitin protein ligase 4)
- GLS2 (glutaminase 2)
- PM20D1 (peptidase M20 domain containing 1)
- AGAP1 (ArfGAP with GTPase domain, ankyrin repeat and PH domain 1)
- BASP1 (brain abundant membrane attached signal protein 1)
- WWOX (WW domain containing oxidoreductase)
- DOCK5 (dedicator of cytokinesis 5)
- ASAP1 (ArfGAP with SH3 domain, ankyrin repeat and PH domain 1)
- MCL1 (MCL1 apoptosis regulator, BCL2 family member)
- ACTG1 (actin gamma 1)
- ZBTB20 (zinc finger and BTB domain containing 20)
- ASH1L (ASH1 like histone lysine methyltransferase)
- NF1 (neurofibromin 1)
- PHLDB2 (pleckstrin homology like domain family B member 2)
- PTPRM (protein tyrosine phosphatase receptor type M)
- GLIS3 (GLIS family zinc finger 3)
- WAC (WW domain containing adaptor with coiled-coil)
- BICC1 (BicC family RNA binding protein 1)
- RAD51B (RAD51 paralog B)
- FTH1 (ferritin heavy chain 1)
- HIVEP2 (HIVEP zinc finger 2)
- EGR1 (early growth response 1)
- RAB7A (RAB7A, member RAS oncogene family)
- PLOD2 (procollagen-lysine,2-oxoglutarate 5-dioxygenase 2)
- STRN3 (striatin 3)
- DSCAM (DS cell adhesion molecule)
- ATXN1 (ataxin 1)
- EXT1 (exostosin glycosyltransferase 1)
- CUX1 (cut like homeobox 1)
- ARID1B (AT-rich interaction domain 1B)
- STC1 (stanniocalcin 1)
- SLC35F3 (solute carrier family 35 member F3)
- PTPRG (protein tyrosine phosphatase receptor type G)
- EHBP1 (EH domain binding protein 1)
- RPS20 (ribosomal protein S20)
- NEDD4L (NEDD4 like E3 ubiquitin protein ligase)
- CREBBP (CREB binding lysine acetyltransferase)
- IER3 (immediate early response 3)
- INTS6 (integrator complex subunit 6)
- ZC3HAV1 (zinc finger CCCH-type containing, antiviral 1)
- COPA (coat protein complex I subunit alpha)
- CDK13 (cyclin dependent kinase 13)
- CDKAL1 (CDKAL1 threonylcarbamoyladenosine tRNA methylthiotransferase)
- EIF4G3 (eukaryotic translation initiation factor 4 gamma 3)
- BRD2 (bromodomain containing 2)
- TRIO (trio Rho guanine nucleotide exchange factor)
- EXOC6B (exocyst complex component 6B)
- FBXO11 (F-box protein 11)
- DST (dystonin)
- RPS16 (ribosomal protein S16)
- ABL2 (ABL proto-oncogene 2, non-receptor tyrosine kinase)
- PTK2 (protein tyrosine kinase 2)
- POLR2A (RNA polymerase II subunit A)
- ARHGEF28 (Rho guanine nucleotide exchange factor 28)
- RASAL2 (RAS protein activator like 2)
- PPP6R3 (protein phosphatase 6 regulatory subunit 3)
- MAP3K20 (mitogen-activated protein kinase kinase kinase 20)
- PHLDA1 (pleckstrin homology like domain family A member 1)
- PFN1 (profilin 1)
- PTPRJ (protein tyrosine phosphatase receptor type J)
- NBEAL1 (neurobeachin like 1)
- MKLN1 (muskelin 1)
- NRG1 (neuregulin 1)
- DIP2B (DIP2 acetate--CoA ligase B (putative))
- MED13 (mediator complex subunit 13)
